# GSE182680,GSE182683 10 V 13 DEXAMETHASONE HUMAN

Organism: Homo sapiens
Source: Enrichr library RummaGEO DrugPerturbations 2025
Set type: genes differentially expressed after treatment with a drug or compound
Resource: https://rummageo.com/

Up-regulated or higher (767):
ABCA2, ABCA7, ABCC1, ABCC10, ABCC5, ABCD2, ABHD14B, ABHD15, ABLIM1, ABTB1, ABTB2, ACAD11, ACADVL, ACD, ACSS1, ACSS2, ADAM11, ADAMTS1, ADAMTS10, ADAMTS6, ADARB2, ADGRE2, ADGRE5, ADGRG5, AFG1L,
AGBL2, AHNAK, AKAP13, AKNA, AMMECR1, AMPD2, AMPD3, AMPH, AMY2B, ANKFN1, ANKRD31, ANO8, ANXA11, AP2A2, APBA2, APBB3, APLN, APOO, ARAP1, ARHGAP10, ARHGAP25, ARHGAP26, ARHGEF18, ARHGEF3, ARL6IP1,
ARL6IP5, ARRDC3, ARSA, ASH1L, ASIC1, ASPG, ATAD2B, ATG14, ATG4B, ATG9A, ATOSA, ATP13A4, ATP5MGL, ATP6V0A1, ATP7A, ATXN1, AZIN2, BBOF1, BBS2, BBS9, BCAS3, BCL2, BCL2L11, BIN1, BIVM,
BIVM-ERCC5, BMF, BNIP3, BRWD1, BTG1, BTG2, C11orf68, C11orf71, C12orf76, C1QTNF6, C20orf204, C3orf18, CA6, CADPS, CADPS2, CALCOCO1, CAMK4, CAPRIN2, CAPZB, CARD8, CARNS1, CARS2, CASK, CASP10, CASP8,
CASTOR1, CBFB, CBY1, CC2D1B, CCDC146, CCDC159, CCDC30, CCDC42, CCDC69, CCDC7, CCDC71L, CCDC83, CCDC85C, CCDC88B, CCDC88C, CCNB2, CCNG2, CCS, CD2, CD37, CD53, CD55, CD84, CD8B, CDC25B,
CDH23, CDH4, CDK9, CDKN2B, CELF2, CEP162, CEP290, CERS4, CES3, CES4A, CFAP70, CFH, CHFR, CHST12, CIAPIN1, CIRBP, CLASP1, CLHC1, CLIC5, CLIP4, CLK4, CLYBL, CNTN3, COG4, COL18A1,
COL23A1, COLEC11, COQ8B, CORO1B, CORO1C, CPLANE1, CREBRF, CRELD1, CRIPT, CROCC, CRTAC1, CSNK1E, CTC1, CTHRC1, CTSA, CUBN, CXCR4, CYSLTR2, CYTH4, D2HGDH, DAB2IP, DCAF6, DCDC2B, DCHS1, DCT,
DCTN4, DDIT4, DDX17, DDX5, DDX60L, DENND4C, DGKA, DHRS11, DHRS3, DHX58, DNAH1, DNAJB2, DNASE1, DNHD1, DOCK10, DOCK8, DPEP2, DSG1, DST, DUSP18, EEF2, EFHC1, ELMO2, ENTPD4, EOGT,
EOMES, EPHB1, EPHX2, ERC2, ERCC6, ERMARD, ERV3-1, EVI5, EXOC3L1, EXOC7, EZH1, FBF1, FBLN2, FBXL8, FBXO3, FBXO32, FBXO44, FCSK, FGFR1OP2, FHIP1B, FHIP2A, FHIP2B, FIG4, FKBP5, FKBP8,
FLACC1, FLOT2, FLVCR2, FREM3, FURIN, FYCO1, FYRD1, GAA, GABARAPL1, GABRR2, GADD45B, GALNT15, GCNT4, GDAP1, GDF9, GDPD1, GGT7, GIPR, GIT2, GLIS1, GLIS3, GLMP, GLRX, GLUL, GLYCTK,
GMIP, GNPTAB, GOLGA1, GOLGA8B, GPCPD1, GPR174, GRAPL, GRINA, GSTK1, GTF2IRD2B, GYS1, H3-7, HBP1, HDAC5, HDAC6, HDAC7, HEATR5B, HECTD3, HECTD4, HELB, HEMK1, HES7, HEXA, HEXIM1, HEXIM2,
HHAT, HHIP, HIP1R, HIPK1, HKDC1, HLA-E, HLF, HMGCL, HPS1, HSF4, HSPA1B, HTR1F, ID1, ID2, IDH1, IDUA, IFFO1, IFRD1, IFT172, IFT38, IFT43, IFT57, IFT74, IFT80, IGBP1,
IGF2R, IKZF1, IKZF3, IL6ST, IL7R, INO80B, INPP4B, INTS1, IP6K2, IQCE, IRAK4, ISG20, ITIH2, JAK1, JAML, JAZF1, JMY, KANK1, KAT2B, KAT5, KCNMB4, KCTD1, KDM4B, KDM4C, KDM5D,
KDM7A, KHNYN, KIFC2, KLF13, KLF2, KLF8, KLF9, KLHL24, KLHL3, KLHL6, KLRF2, KMT5B, KRABD2, LAMA2, LASP1NB, LDLRAD4, LFNG, LIG4, LIMD2, LIMK2, LIMS2, LMBR1, LMTK3, LPAR2, LPAR6,
LPXN, LRP10, LRRC23, LRRC70, LY9, LZTR1, LZTS3, MAFB, MAFK, MAN1A1, MAN1B1, MANBA, MAP10, MAP3K10, MAP4K1, MAP4K2, MAPK8IP3, MAPKBP1, MARCHF2, MARCHF8, MAST3, MAST4, MCL1, MCM9, MCRIP2,
MDFIC, MED23, MEFV, METAP1, MGAM, MICAL1, MICALL2, MIGA1, MKLN1, MLXIP, MMAA, MON2, MRNIP, MRPS11, MSL3, MTA3, MTERF2, MTHFR, MTHFSD, MXD4, MXRA8, MYCBPAP, MYL5, MYO15B, MYO1B,
MYO1E, MYO1G, MYO5A, MZB1, N4BP3, NABP1, NADSYN1, NATD1, NBR1, NCKAP1L, NDUFA10, NDUFB1, NEGR1, NEK10, NELL1, NEURL1B, NEURL4, NFIL3, NFKB1, NFKBIZ, NHLRC4, NIPSNAP1, NLRC3, NLRC5, NLRP1,
NMNAT1, NMRK1, NOL3, NOTCH2, NOXRED1, NPAS2, NPHP3, NR1H3, NR3C1, NT5E, NUDT18, NUDT22, NXF1, NXPE3, OCEL1, OR9A4, ORMDL3, OS9, OSBPL3, OSBPL5, OSBPL7, OSER1, OXA1L, OXNAD1, P2RY10,
PACS1, PADI2, PAPPA, PAPSS2, PARP15, PARP6, PARVG, PATL2, PBXIP1, PCDH10, PCED1A, PCGF3, PCMTD2, PCNX1, PCSK4, PDCD1, PDXK, PEDS1, PFKFB2, PGGHG, PHYKPL, PIK3C3, PIK3IP1, PIK3R5, PIK3R6,
PIM2, PITRM1, PIWIL4, PLA2G6, PLCB2, PLCXD2, PLD2, PLEC, PLPP6, PLXDC1, PLXNA4, PNKD, PNRC1, POLD4, POLI, POLM, POLR3GL, PORCN, PPP1R35, PPP2R2D, PPP2R3A, PRDM1, PRKCD, PRKCQ, PRPF18,
PTGER4, PTGIS, PTGR3, PTP4A3, PTPN4, PTPRC, PTPRJ, PXDN, R3HDML, RAB37, RALGAPA2, RARG, RASA3, RASGRP1, RBL2, RBM39, RBM45, RBM5, RCSD1, RELL2, RENBP, RETREG1, RGL2, RGPD1, RGPD3,
RGPD5, RGPD6, RGS2, RGS9BP, RHOBTB3, RHOF, RICTOR, RIMBP2, RIPOR2, RMDN1, RNASET2, RNF103, RNF166, RNF213, RNFT1, RNLS, RORA, RPS4Y1, RPS6KA1, RRAS, RSAD2, RSRP1, RYR2, S100A6, SAMD9L,
SASH3, SCGB1D1, SCGB3A1, SCML4, SCN2A, SCPEP1, SEC14L1, SEC31B, SELENOM, SEMA6C, SENP7, SEPSECS, SESN1, SF3B1, SFXN3, SGCE, SGK1, SGSH, SIDT1, SIDT2, SIGLEC6, SIL1, SIRT7, SKIC2, SLA2,
SLAMF6, SLC11A2, SLC1A1, SLC20A2, SLC22A4, SLC25A43, SLC25A45, SLC26A11, SLC35E3, SLC38A7, SLC50A1, SLC8A1, SLC9A8, SLC9A9, SLCO3A1, SLFN12L, SLFN13, SLFN5, SMAD3, SMAP2, SMARCA2, SMCR8, SMIM11, SMIM3, SMPD1,
SNAI3, SNX33, SOAT2, SOCS1, SOCS2, SOX4, SP6, SPACA9, SPAM1, SPATA32, SPEG, SPOCD1, SPON1, SPON2, SPSB3, SRSF5, ST3GAL1, ST3GAL6, ST8SIA1, STAT4, STAT6, STIM1, STING1, STK36, STMN3,
STN1, STX16, STX6, STXBP4, SUCLG2, SYNE1, SYNRG, SYP, TAGAP, TAMALIN, TANGO2, TANK, TAPBPL, TBKBP1, TCF25, TCP11L2, TCTA, TCTN1, TDRD9, TECPR1, TENM1, TG, TGFBR2, THBS3, THBS4,
THEMIS, TIA1, TINAGL1, TIRAP, TM7SF2, TMEM108, TMEM115, TMEM120A, TMEM131, TMEM179B, TMEM256, TMEM35B, TMEM42, TMEM50B, TMEM63A, TMEM71, TMEM8B, TNFRSF14, TNFSF13B, TNFSF4, TNFSF8, TOM1, TP53INP1, TRANK1, TRIM17,
TRIM22, TRIM3, TRIM52, TRIM62, TRIM73, TRIM74, TRPM2, TSC22D3, TSC22D4, TSPAN14, TTC14, TTC21A, TTC39B, TTLL3, TTPAL, TUBA4A, TUBGCP6, TXK, TXNIP, UBASH3B, UBE2H, UBE3B, UBE4A, UBOX5, UBR2,
UBXN11, UGP2, ULK1, UMODL1, UNKL, USP50, USP9Y, UTRN, VCPIP1, VIPAS39, VIPR2, VPS13C, VPS13D, VPS39, VPS54, VSIR, WASHC2C, WBP1, WBP1L, WDR19, WDR26, WDR81, WDR91, WDSUB1, WNT8B,
WSB1, XIRP2, XKR7, XPNPEP2, XRRA1, YBX2, YOD1, YPEL2, YPEL3, ZBTB25, ZBTB40, ZDHHC23, ZDHHC24, ZFP36L2, ZFTA, ZFYVE1, ZFYVE26, ZKSCAN2, ZKSCAN3, ZMAT3, ZNF117, ZNF169, ZNF175, ZNF181, ZNF207,
ZNF280D, ZNF335, ZNF350, ZNF394, ZNF493, ZNF496, ZNF518B, ZNF585A, ZNF671, ZNF70, ZNF708, ZNF776, ZNF778, ZNF783, ZNF827, ZNF862, ZSWIM8

Down-regulated or lower (349):
MUSK, CNOT6, TMEM132D, RGS6, WDR62, SACS, HSPA9, SLC3A2, SMC1A, ANKRD33B, MTHFD1, TREML2, DTL, CDPF1, CENPP, SLC39A8, MYBL2, IGF1R, SUV39H2, POLA1, ETV5, USP1, WARS1, WT1, GINS1,
NUCB2, ITGA1, MCM10, CDC25A, PSAT1, LZTFL1, BRCA2, PRPF8, FANCI, CASP2, MCM5, COASY, SLC71A2, DOCK5, RBBP8, SLF2, POLE, POU3F2, TXLNG, KPNB1, ZNF749, NCR3LG1, NT5DC2, SFMBT2, EZH2,
NFATC3, FANCG, PRPF19, WDR76, M6PR, PFAS, TARS1, PDIA6, IMMT, VLDLR, MIS18A, ZGRF1, BRIP1, CHAF1A, UMPS, TNFSF10, SLC38A5, FANCD2, PDS5A, TRIB3, C4orf46, RPS6KA5, ARRB1, RNF24, FXYD2,
GNL3, UTP20, LZTS1, RAB27A, ATAD2, RRP15, ZNF367, AFG2A, RDH11, SLC6A20, SLC6A9, EEF1E1, RTN4, DNMT1, PRIM1, ELMO1, CENPH, CLIC4, BAHCC1, VAT1, CDC45, FANCA, GINS3, MMS22L, MCM6,
ELOB, SLC1A4, UBA2, SARS1, RAB3GAP1, ATP2B1, RFC2, IGSF9B, HSPH1, VEGFA, LMNB1, CD1E, ARL6IP6, PHB1, RNF187, NCAPD3, CD40LG, PTPN7, GUSB, RAD51C, ETV6, EIF3C, NUP50, TBC1D16, CNOT1,
PPP1CA, HECA, CDK2, CHD4, CLASP2, PMAIP1, RTN3, SLC7A5, USP44, ASS1, ACOD1, DIAPH3, NSD2, HNRNPU, TUBGCP3, FKBP4, PAG1, PELP1, ALYREF, AFF2, GARS1, CEBPG, NUDT5, KIF21B, RBL1,
SPNS3, BCAT1, GPT2, MYC, CBX1, DHX15, FAM120A, TMX4, TTL, HAUS5, CCT7, DNAJC5, CD300A, CDC7, GPR63, FN3KRP, JDP2, DPF3, FEN1, KNTC1, YWHAB, AARS1, ATF5, MTHFD2, RMND5A,
STON2, NUP58, WDR43, PLCXD1, UBR7, PHGDH, CENPU, RBCK1, UNG, MAD2L1, SELENOW, OAS3, MARS1, GRB2, SOAT2, EXO1, RRM2, SHMT2, TCP1, TIMELESS, UHRF1, UTP4, E2F1, LARS1, ATF4,
LIF, NASP, RAB33B, NUP93, MTAP, RAD54L, CTPS1, BRCA1, PYCR1, MCM8, SH2B3, GUCY1A2, NFE2L1, ANO5, G3BP1, IARS1, YARS1, GJD3, RNF144A, BRI3BP, SET, MACROH2A1, HSPBP1, POGK, PELO,
MCM3, RFC4, AGPAT5, VARS1, HACD3, PTBP1, POLD1, NEMP1, RPN1, FAM107B, MCMBP, SLC38A1, CNTLN, GNB1, PTPN11, SRSF10, NAB2, LRPPRC, XPOT, HLTF, GINS2, E2F7, TXLNA, CDC6, C1QBP,
SLC43A1, LONP1, HELLS, DDX11, DCLRE1B, RFC5, ATL3, TCF19, ANKLE1, DNAJC9, SMCHD1, ATP1A4, SCN7A, DTX1, EIF3I, NLN, ARSG, POLD3, CD38, FOXRED2, IGFBP2, MAGOHB, ELAVL1, TOPBP1, NECAB3,
POLK, MCM4, ZNF473, EPAS1, NOP58, CLSPN, SOAT1, WEE1, HEG1, CDCA7, PCNA, SF3B3, HLA-B, LRIG1, SLC29A1, DSN1, MSH6, URB1, NARS1, OXCT1, ATAD3A, PRPF4, CARS1, DDX56, CANX,
CCT6A, SCD, GALNT6, FIGNL1, DPYSL2, SLC7A11, SLC43A3, SERBP1, CHEK1, CLEC2D, TOX4, LRP8, HSP90AB1, RNASEH2A, TMED8, XRCC2, TMED2, SAE1, CBX5, TMEM26, ETS2, KIF24, TUBG1, SNRNP200, NPPC,
GAS7, RAD21, ZWINT, ATAD5, EIF4EBP1, EIF2S2, MCM7, BCL11A, DNAJA3, PTGES3, SLC7A1, HERPUD1, SLBP, CHAF1B, OXSR1, FYN, LRP11, DDB2, PAICS, NLE1, TYMS, E2F2, PPRC1, GXYLT2

Study: GSE182680, GSE182683
